CPC018 MCF7 6H-am580-10.0
Homo sapiens, Enrichr library LINCS L1000 Chem Pert

Set type: genes differentially expressed after treatment with a drug or compound
Resource: https://clue.io/

Up-regulated or higher (115):
NPR1 LHCGR CACNB2 ASPN CALY CCDC30 HESX1 PKLR ZNF132 XPO7 FDFT1 NPEPL1 ZNF862 ACSBG1 BLOC1S1 CRYGC ALOX5AP SORBS3 BCR BRD8 BLNK IGHM TP53BP1 ARHGAP33 ADRB3
HBB BMP3 ATXN1 FERMT2 LRP5L NRTN TWF2 TAF1A BHLHE40 DENR SOX11 PROS1 MLEC EPCAM HNRNPH2 KRIT1 PAGR1 ATP6V0E1 ERAP1 CRYGA TRAPPC3 CHKB CLEC7A CEP68 NALF2
RAC2 WSB2 AICDA CEP97 SLC27A3 GABRR2 FUBP1 BORCS6 IL1R1 PTPN12 DKC1 DNAJB2 KRT10 CALU CLU WNT7A RREB1 CCDC92 ABCA5 ENSA CYLD ZNF83 HK1 CYP4A11 ZNF451
RECK TMCO1 ADAMTS7 GAR1 EHMT1 NUS1P3 CDKN2D IQGAP1 ZNF821 CCKBR AURKA KLHL26 API5 EIF5A ATP6V1C1 CCL5 GUF1 AGL FMO2 CALM1 ARL3 CLDN18 REEP4 GHRHR MIA2
APIP HOXB8 ADH5 TRIM13 RPA1 OR10J1 HLA-F-AS1 CGREF1 TM9SF1 RAD50 DUSP1 NRSN2 ABCA6 ALDH7A1 KNG1

Down-regulated or lower (43):
- IRS4 (insulin receptor substrate 4)
- COL10A1 (collagen type X alpha 1 chain)
- ZSCAN12 (zinc finger and SCAN domain containing 12)
- APOC4 (apolipoprotein C4)
- BBS4 (Bardet-Biedl syndrome 4)
- DNAH3 (dynein axonemal heavy chain 3)
- ZNF84 (zinc finger protein 84)
- TRMT5 (tRNA methyltransferase 5)
- OLFML2B (olfactomedin like 2B)
- ZYX (zyxin)
- ZNF783 (zinc finger protein 783)
- ING1 (inhibitor of growth family member 1)
- TBPL1 (TATA-box binding protein like 1)
- MIIP (migration and invasion inhibitory protein)
- BAZ2A (bromodomain adjacent to zinc finger domain 2A)
- ZP2 (zona pellucida glycoprotein 2)
- ADI1 (acireductone dioxygenase 1)
- ZNHIT6 (zinc finger HIT-type containing 6)
- GRN (granulin precursor)
- ZNHIT2 (zinc finger HIT-type containing 2)
- INF2 (inverted formin 2)
- ATP2A3 (ATPase sarcoplasmic/endoplasmic reticulum Ca2+ transporting 3)
- CPA2 (carboxypeptidase A2)
- PPBP (pro-platelet basic protein)
- ZSCAN16 (zinc finger and SCAN domain containing 16)
- ANK2 (ankyrin 2)
- COL4A3 (collagen type IV alpha 3 chain)
- CYP2C9 (cytochrome P450 family 2 subfamily C member 9)
- BCAP29 (B cell receptor associated protein 29)
- OR1D2 (olfactory receptor family 1 subfamily D member 2)
- CHML (CHM like Rab escort protein)
- ZNF79 (zinc finger protein 79)
- ZRSR2 (zinc finger CCCH-type, RNA binding motif and serine/arginine rich 2)
- FBXO38 (F-box protein 38)
- ZNF839 (zinc finger protein 839)
- FOXM1 (forkhead box M1)
- ZPBP (zona pellucida binding protein)
- ALDOB (aldolase, fructose-bisphosphate B)
- GFUS (GDP-L-fucose synthase)
- GAPDH (glyceraldehyde-3-phosphate dehydrogenase)
- ZZEF1 (zinc finger ZZ-type and EF-hand domain containing 1)
- ZNHIT1 (zinc finger HIT-type containing 1)
- ZNF93 (zinc finger protein 93)
